Organism: Rattus norvegicus
Source: Enrichr library DrugMatrix
Set type: genes differentially expressed in rat or human cells and tissues after a compound
Resource: https://ntp.niehs.nih.gov/drugmatrix/

Up-regulated or higher (301):
Tns1, Ugdh, C1qc, Src, Cstb, Txndc15, Lyz2, Clec4a3, Adh1c, Sod2, Ppfia4, Egf, Tpp1, Tspan3, Man2c1, Cdc42, Mmp9, Npm1, Spp1, Srsf11, Pex11a, Sult1a1, Ndel1, Pccb, Emc3,
Minpp1, Rbp1, Capn15, Gda, Smim7, Eef2, Vdac2, Cldn3, Haao, Vdac3, Epb41l5, Hopx, Gpnmb, Cyp2e1, Vim, Herpud1, Tmed2, Sptbn1, Nlrp6, Tyrobp, Ece1, Acadm, Vdr, S100a9, Hspa4,
Plac8, Wdr13, Sdcbp, Dpp4, Acaa2, Stk10, Wls, Slc4a4, Itgb1, Ctbp1, RT1-Da, Acsl3, Rnpep, Mrfap1, Tsku, Vmp1, Rpl10a, Lrpap1, Sert1, Serpina3n, Hnrnpk, Mtarc2, Prelid1, Slc25a10, Mgp,
Lgals3, Xylb, Ppp1cb, Aadat, Dohh, Wsb2, Psmd2, Atp6ap2, Rab11fip5, Ipmk, Depp1, Raly, Sypl1, RT1-DMb, Serping1, Ccl6, Gclm, Plpbp, Eml2, Dusp3, Hnrnpa1, Scamp2, Plekhb2, Pyroxd2, Rab11a,
Hadhb, Aif1, Cd63, Hipk1, Slc25a33, Anp32e, Arf4, Nlgn2, Cpt1a, Fzd5, Dpp7, Usp2, Rab6a, Pitpnb, Slc37a4, Calm3, Pnp, Dapk1, Popdc2, Odc1, Ostf1, Sptlc1, Puf60, Gadd45a, Cdv3l1,
Inhbe, Rnf19a, Cela1, Sulf2, Dhtkd1, Rpl39, Pnpla2, Ccn2, Slc7a12, Use1, Ube2b, Fkbp5, Pgk1, Snx3, Smad4, Sesn1, HIST1H4B, Picalm, Ivns1abp, Hspbap1, LOC120101643, Tsc22d3, Pklr, Serp1, Rpl10,
Trak1, Ranbp1, Cnn3, Tpt1, Swi5, Epcam, Adora3, Kti12, Slc27a2, Tmem176a, Gsta2, Anxa1, Gpx3, Ghdc, Ndrg1, Snw1, Vps25, Nherf1, Gdi2, Perp, F3, Chd1l, Lamp1, Canx, Gamt,
Cib1, C1qa, LOC103690178, Egln1, Per1, Etnk1, RGD1561181, Mtus1, Uap1l1, Fmo1, Ifngr1, Arhgap27, Uso1, Pon2, Wbp1l, Cdh1, Ip6k1, Slc35e3, Slc3a1, Stat3, Pgam1, Myh9, Scamp4, C1qb, Pmpca,
Fhl1, Ctla2a, Psme2, Srsf5, Fcgr3a, Faap24, Mrpl28, Ndfip1, Churc1, Rtl8a, Ethe1, Ahcy, Aldh3a2, Pabir1, Pck1, Pah, Golga7, Tsc22d4, Copa, Dstn, Ctsf, Cdkn1a, Selenop, Rpsa, Snx5,
Csrp1, Tob2, Gldc, Rin2, Cpeb4, Ezr, Hexa, Fam120a, Sec11a, Mmp11, Resf1, Plcg1, Gclc, Rapgef5, Nr1h4, Slc48a1, Spsb1, Hprt1, Arf5, Lcn2, Pdia3, Clu, Ca3, Rack1, Zfp354a,
Crem, Ppp1r1b, Cnpy3, Slc30a4, Cxcl12, Btbd2, Slc22a1, Immt, C2, Mapk6, Pxmp4, Txnip, Atp6v1h, Cyb561, Macroh2a1, Lgals3bp, Mfn2, Slc25a3, Plat, Nat8f3, Cnppd1, Vps51, Tmem252, Ak3, P4hb,
Npc2, Atp5mc2, Plbd2, Ctss, Cd53, Hmga2, Kiaa1191, Trim28, Stmn1, Ctsl, Grn, C1qbp, Gja1, Tagln2, Eif5, Dek, Pttg1ip, Atp6v1a, Ibsp, Atp2b1, Cp, Mogs, Ankrd13c, Dnpep, Arl2bp,
Tsc22d1

Down-regulated or lower (299):
Abcb6, Abhd14a, Acbd3, Acsm2, Acy1, Adi1, Auh, Agxt2, Aifm1, Akr1a1, Akr1b1, Akr7a3, Alas2, Aldh6a1, Anp32a, Anpep, Apcs, Apoo, Aqp7, Arpc1a, Atp1b1, Atp5f1a, Atp5mc1, Atp5mc3, Atp5mf,
Atp5pb, Atp5po, Atp6v0e2, Atp6v1c1, Babam2, Banf1, Baz1b, Bckdhb, Bdh2, Bend5, Bkgd, Bloc1s2, Bmal1, Bmp4, Bnip3l, Bola1, Bsg, Btf3, Btg2, C13h1orf115, C13h1orf116, C18h18orf32, Calb1, Calml4, Camk2n1,
Cbr4, Cbx6, Ccl2, Ccs, Cd302, Ces1c, Ces1e, Chchd3, Ciao2a, Cisd3, Clk2, Clp1, Cltrn, Cmbl, Cndp1, Col2a1, Col4a5, Comt, Coprs, Cox14, Cox19, Cox5a, Cox7b, Cryab, Crym,
Cryz, Csde1, Ctdsp1, Ctnnal1, Ctsd, Ctsh, Cuta, Cx3cl1, Cxxc5, Cycs, Dao, Dcxr, Defb1, Dio1, Dnaaf9, Dusp7, Dynll1, Dyrk2, Eef1b2, Eif4e2, Ephx2, Eps8l2, Esd, Etfb, Fahd1,
Fahd2a, Fam20c, Fbp1, Fh, Fmc1, Fn3k, Folr1, Fos, Fst, Fth1, Fuom, Fxyd2, G0s2, Gadd45gip1, Gal, Galm, Galnt11, Gatm, Glod5, Glyatl2, Gng13, Gprc5c, Grhpr, Grpel1, Gsta3,
Gstp1, H1f0, Hao2, Hbs1l, Hmgn1, Hnrnpm, Hsbp1, Hspa8, Hspe1, Iah1, Id2, Id3, Idh3g, Igfbp5, Igsf11, Inmt, Irak1, Jade1, Junb, Kcna2, Kctd6, Khk, Kifc1, Kmt5a, Krt7,
Lactb2, Lamtor2, Ldhb, Lhpp, LOC100125365, LOC302085, LOC685548, Lrp2, Lsm5, Luc7l2, Lypla1, Macrod1, Marchf6, Marcks, Mavs, Mcrip2, Micos10, Mif, Mpp1, Mrpl15, Mrpl16, Mrpl41, Mrpl42, Mrpl53, Mrps16,
Mrps23, Mrps25, Msrb1, Mtx2, Ncbp1, Ndufa3, Ndufb11, Ndufb5, Ndufb7, Ndufb8, Ndufs2, Ndufs7, Ndufv2, Nfib, Nipsnap1, Nit1, Nr0b2, Nr2f2, Nrep, Nudt16l1, Nudt7, Osgin1, Park7, Pcbp1, Pcsk7,
Pdzk1ip1, Pef1, Pfdn1, Pfdn5, Pgrmc1, Ppa1, Ppp1ca, Prdx1, Prdx2, Prodh2, Prph, Psmb3, Psmb7, Psmd11, Psph, Rab29, Ran, Rap1gap, Rarres2, Rbpms2, Retsat, RGD1564906, RGD1565157, Rhoa, Rilpl2,
Rnf139, Rnls, Rpl12, Rpl29, Rpl32, Rpl35a, Rpl6, Rps10, Rps11, Rps17, Rps3a, Rps8, S100a1, S100a16, S100a4, Samm50, Sar1b, Scnm1, Scoc, Sdhb, Sdhd, Selenbp1, Sertad2, Slc22a12, Slc22a18,
Slc25a30, Slc25a4, Slc25a45, Slc25a52, Smad5, Smagp, Sod1, Sostdc1, Spp2, Stmp1, Sult1c2a, Tacr1, Tardbp, Tbca, Tff3, Tgm2, Thap4, Timm13, Tmed4, Tmed7, Tmed9, Tmem126a, Tmem147, Tmem205, Tmem256,
Tpcn1, Tpm2, Trappc1, Trappc6a, Trim35, Trir, Txn1, Ubqln1, Ubqln4, UGT1A6, Umod, Upb1, Uqcc2, Uqcrc2, Uqcrh, Urm1, Vegfa, Vps29, Wars1, Wbp2, Wfdc2, Zdhhc16, Zfp36l1, Zfp36l2

Gene list: Nystatin-134 mg/kg in Corn Oil-Rat-Kidney-3d
